VX-809
Homo sapiens, Enrichr library LINCS L1000 Chem Pert Consensus Sigs

Set type: genes differentially expressed after treatment with a drug or compound
Resource: https://maayanlab.cloud/sigcom-lincs/#/Download

Up-regulated or higher (246):
ABCC5, ACTA2, ACTG2, ADAMDEC1, ADGRE5, AK4, AKR1C2, ALOX5, AMIGO2, APEX1, APOB, AQP3, ARL4A, ARNT2, ASNS, BIK, C1QA, C1QB, C1S, C3, CAPN2, CAST, CCL19, CCL5, CCNA2,
CCNB2, CCNE2, CCNF, CCT5, CD40, CDC20, CDCA4, CDK1, CDKN2A, CDKN3, CENPU, CFD, CHEK2, CHN1, CITED2, CNN1, COG7, COL1A2, COL3A1, COL6A2, COL6A3, CPE, CRKL, CST7, CTH,
CXCL10, CXCL13, CXCL9, CYTL1, DCLK1, DGCR8, DLG5, DNAJC9, DNMT1, E2F2, EDF1, EFNB2, EGLN3, EIF4A3, ENPP2, EPHA4, F3, FBLN1, FCGBP, FEN1, FGL2, FHOD3, FRZB, FST, FUT9,
G3BP1, GAS1, GBP1, GBP2, GCLC, GINS1, GJA1, GLUD1, GLUL, GMPS, GPER1, GSDMB, GZMA, GZMK, HIC2, HLA-DQA1, HMGB2, HSPB8, IDE, IDO1, IFRD2, IGFBP5, IL7R, INHBB, IRS1,
ITGA8, ITM2A, JCHAIN, JPT1, KLF11, KRAS, KRT13, KRT17, KRT19, KRT5, KYNU, LAP3, LGALS2, LGALS3, LMOD1, LPAR2, LSM5, LTF, LYST, MAGEA3, MAN2A1, MAP3K5, MCM2, MCM3, MCM4,
MCM5, MCM6, MEA1, MEIS1, MEIS2, MFAP4, MMP12, MMP9, MOCOS, MRPL40, MSH6, MYH11, NEFH, NPY, NR2F1, NR4A2, NSD2, NUDT3, NUP153, NUP50, NUPR1, NUSAP1, NVL, ODC1, OSR2,
P2RX5, P4HA1, PAICS, PARP2, PCLAF, PCNA, PDLIM3, PDZRN3, PEX11A, PFKP, PGAM1, PHKA2, PID1, PIK3CA, PKM, PLA2G4A, PLPPR1, PLVAP, POLE2, PPARG, PPOX, PPP1R3C, PPP3CA, PRC1, PRIM1,
PRPF4, PRPS2, PSCA, PTGER3, PTN, PTTG1, RAB27A, RACGAP1, RAD23B, RANBP1, RAP2C, RARRES2, RFC4, RGCC, RGS16, RHOBTB3, RIMS3, RPL10, RPN2, RRM1, RTN1, S100A2, SAP30, SCO2, SEMA3C,
SERPINF1, SH3BGRL, SHC1, SIK1, SKP2, SLBP, SLC16A1, SLC1A3, SLC24A3, SLC25A14, SLC2A3, SLC37A4, SLC7A5, SMCO4, SMUG1, SNAP25, SNAP29, SNCAIP, SNRPD3, SPARCL1, SRD5A1, SRM, STAM, SUPT16H, TENT4A,
THOC5, TMEM47, TMPO, TRIB2, TSPAN4, TUBA4A, TUBB, TUBB3, TUBB4B, TYMS, UBE2C, UNG, UROD, VCAM1, VEGFA, XCL1, YWHAH, ZFP36L1, ZFPM2, ZNF395, ZWINT

Down-regulated or lower (246):
ABCG1, ABLIM1, ACAT2, ADAMTS1, ADD3, AGL, AGR2, AKAP12, ALCAM, ALDH1A1, ALDH1A3, AMACR, ANO1, ANXA1, ANXA3, ARHGAP29, ARHGEF3, ARMCX2, ASCL1, ASRGL1, ATP10B, B3GNT2, B4GALT4, B4GALT6, BAMBI,
BAZ2B, BCL2A1, BEX3, BEX4, BGN, BHLHE41, BIRC2, BMP6, BTG2, CA12, CASP10, CAVIN2, CCN2, CCN6, CCNG1, CD200, CD44, CD55, CDH2, CDKN1A, CEACAM5, CERS6, CFI, CHCHD7, CHRDL1,
CLDN10, CLDN3, CLIC5, CLNS1A, COBL, COL4A3, COL9A3, COX17, COX4I1, COX7A1, CPT1A, CRABP1, CXCL12, CXCL5, CXCL8, CYBA, CYP24A1, DAPK1, DDHD2, DEFB1, DLD, DNAJC10, DOK5, EDEM1, EDN3,
EEF1A2, EHD3, ENPP4, EPCAM, EPN2, ERLIN2, ESR1, ETNK1, F2R, F2RL1, FAM171A1, FAR2, FBN2, FBXO11, FGFR1, FGFR4, FLRT3, FNTA, FSTL1, FZD6, GAB2, GABARAPL2, GCC2, GLDC, GNG11,
GOLT1B, GPC4, GPM6B, GPR137B, GRB14, GRN, GSPT2, GSTP1, GYPC, HCLS1, HDAC9, HECA, HERPUD1, HGSNAT, HIP1, HMG20B, IL1R1, IL6ST, IRF6, ITFG1, ITGA10, ITGA6, KAZN, KCNJ15, KLK10,
KRCC1, KRT23, KYAT3, LAMB1, LAMP3, LPIN1, LSM1, LY75, MAGEA4, MAL, MAN2B1, MANSC1, MAPKAPK2, MCOLN1, MGLL, MGRN1, MIA, MMP7, MOAP1, MOXD1, MRPL33, MRPS33, MSLN, MX1, MYB,
MYH10, MYO5C, MYO6, NDE1, NDUFB1, NEBL, NFASC, NPTX2, NRCAM, NTS, OPN3, P2RX4, PAK1, PCDH9, PCSK1N, PDZD2, PDZK1IP1, PFKL, PLA1A, PLCB1, PLPBP, PLS1, PLS3, PLSCR4, PNKP,
PNMA8A, PPBP, PPM1B, PROM1, PRUNE2, PSMB8, PTPRN2, QKI, QPCT, RAB11FIP1, RAB40B, RABEP2, RASSF2, RBP4, RETREG1, RGS2, RPS27L, RRS1, RUBCNL, S100A12, SCD5, SCG5, SEL1L3, SELL, SERPINA5,
SERPINB9, SESN1, SH3TC1, SHTN1, SIGIRR, SIPA1L1, SLC12A2, SLC26A2, SLC46A3, SORL1, SP110, SPAG16, SPOCK1, SPP1, SRPK2, ST3GAL6, STK10, TAC1, TACSTD2, TARBP1, TCIM, TESC, TFAP2C, TFPI2, TGFBR2,
THBS2, TIAM1, TIMM9, TLE4, TLR4, TM4SF1, TNFSF4, TRIM22, TRPS1, TUBB2B, TXNDC9, TXNIP, UQCRH, VAV3, VIM, VTCN1, WDTC1, WIPI1, XYLT1, ZBTB18, ZMAT3
